Organism: Mus musculus
Source: Enrichr library Gene Perturbations from GEO
Set type: genes differentially expressed after knockdown, knockout, mutation or overexpression of the named gene
Resource: http://www.ncbi.nlm.nih.gov/geo/

Up-regulated or higher (363):
Or9i1 Trmt10b Nme5 Drg1 Khdrbs3 Nipal1 Scrn3 Esco2 Slc25a17 Mrs2 ZNF442 Itgb3bp Muc15 Mrpl51 Lcor Swsap1 Dnajc25 Cav2 Stx1b Galm Rnf115 Cyp4v3 Mnd1 Arpc5l Uqcc2
Slc37a3 Gosr1 Lim2 Cenpp Suox Nuak1 Dennd10 Ckap2 C3ORF62 Rpp38 Rpl27 Thoc3 C1galt1c1 Cbll1 Rev1 Nob1 Crygs S100a9 OR5P2 Adat2 Scrn1 Kif20b Atp6v1g3 Aftph Cpa3
Chchd4 Abraxas1 Ly96 Fabp6 Riok1 Lsm1 Timm17a Asb17 Socs6 Lgals3 Crybg3 Krt77 Nicn1 Sarnp Fgf15 Cryab Aptx Ca13 Atg10 Tmem35b Mrps33 Rpa3 Sar1a Plekho1 Ncoa4
Gemin6 Aamdc Akr1b10 C14ORF39 Aldh1a1 Cfap68 Gpr65 Ermn Pcnp ZNF558 Zfp583 Capza1 Kiz Pgap1 Sugt1 Nr3c1 Tesc Ly6d Vpreb1a Prkch Fnip1 Mfsd1 Det1 Fstl5 Zup1
Upk3bl H3c6 Taf12 Atf7 Gng13 Vcpkmt Trim68 Ginm1 OR9G1 Gpr63 Ube2n Mgst2 Or2a25 Jade3 Mis18a Or10g7 Sbsn Jkamp Tbr1 Chmp4c Smim18 Utp14a Bet1 Ly6g6c Nrg4
Rnf6 Gpha2 Rap2a Prepl Grhl1 Nudt19 Fap Hyal3 Tbc1d31 Chm Nubpl Chic1 H4c3 Tdrkh Ugt2a2 Insl6 Dsc1 Egln3 Ugt2a1 Ccne2 Galnt7 Stx19 Rp9 Dhrs7 H3c4
Dynlt2b Dram2 N4bp2l2 Dnttip2 C11ORF65 Scarb2 Gtf2h1 Crygn Pes1 Trappc2 Cept1 Qtrt2 Ppp4r2 Cnrip1 Capn3 Rab3gap1 Myb Pigyl Nupr1 B9d2 Neurod4 Casp1 Crygb Tac1 Rxylt1
Slx4ip Meaf6 Rab12 Rdh14 Neurl2 Ttc33 Ndfip1 C17ORF89 Ddit3 ADH1C ZNF559-ZNF177 Snrnp40 Ykt6 Slc71a2 Aig1 Kdm4c Ccdc25 Tmem200b Ing2 Sc5d ZNF605 H3c8 Setdb2 Utp18 Dmkn
Ntf3 Hoxd8 Spcs2 Smim22 Gng8 Gbe1 Scgb1a1 Cryba1 Cdkn2c Hint3 Pdcd10 Cryga Cnpy4 Tpbgl Timcc Gja8 Pde12 Nkiras1 Bcl7b Pdf Crygc Magohb Ndufs1 Crygd Gch1
Cebpg Sult1e1 Ift52 Stard6 Ak1 Clcc1 Noazfp Rheb Rpap3 Pdrg1 Ednrb Med4 Ccp110 Tnnt3 Scel Kbtbd6 Cep19 Gnpnat1 Crybb3 Endou Cryba2 ZNF317 Mrps18a Psmc1 Kbtbd7
Smpdl3a Hexb KIAA1107 Or51g1 Acot9 Fgd4 Adk Gstm5 Stk39 Zfp407 S100a8 Hscb Cox19 Tmem68 Cds1 Hes1 Fam50a Lhfpl1 Cyria Wdr76 Mylpf Fam89a Abraxas2 Katnbl1 Clgn
Skap2 Sirt1 Coxfa4l2 Snrnp25 Slc27a2 Chkb Chchd7 Slc7a11 Lrrn3 Rdh10 Psmg4 Cyb5r4 Tubb2b Serpinb12 Zfp706 Dusp19 Zfp654 Fam78b Ahcy Cpm Glod4 Nudt11 Atg12 Lyset Endog
Atp6v1c2 Chl1 Tgfbr1 Kbtbd4 Crybb1 OR56B4 Gamt Ranbp6 Serpinb7 Hibch Cryba4 Xpa Rnf34 Abca12 Cdc34 Ddx3y Rnf138 C1qtnf12 Rpf1 Med6 Serpini1 KRTAP1-1 Pex11a Med30 Nol10
Tmem126b Kcnrg Dnttip1 Trmt5 Slc46a2 Gcsh Cenpq Tfb1m Dapp1 Morn4 Dcun1d1 Eef1e1 ZNF189 Zc3h12c Trmt112 Polr2d Otor Mphosph8 SERPINA1 Dnlz Nup35 Chuk Plbd1 Rida Mrpl9
Rab8a KIAA0355 Thumpd3 HIST1H2BD Nxt2 Rwdd4a OR3A2 Med27 Sft2d3 Mkrn1 Slk Mmaa Hmgb2

Down-regulated or lower (237):
4833439L19Rik, Aagab, Abcg2, Abhd15, Acaca, Acta2, Actc1, Alg6, Ap5b1, Apcdd1, Aph1a, Aqp1, Arhgdia, Arl6ip1, Arl6ip6, Arrdc3, Atf6, Brms1, C12ORF73, C18ORF32, C1ORF65, C2ORF40, C5ORF34, C6ORF62, C8ORF4,
Ca10, Cadps, Casd1, Cbfa2t2, Cby1, Ccl11, Ccnj, Cdk10, Cep78, Chek1, Chst15, Cks2, Clcn5, Clptm1l, Cmip, Cmtm4, Cnn2, Col1a1, Col1a2, Colec12, Cripto, Csnk2a2, Ctsk, Cyb5d1, Dcaf8,
Ddb1, Dmp1, Dpysl2, Drc8, Dusp10, Dusp16, Dynlrb2, Ednra, Efna1, Eme1, Eogt, Fam162b, Fgf9, Folr1, Gabrb3, Gabrp, Gjb2, Glb1, Gli2, Glud1, Gmcl1, Gmfb, Gmppa, Gnaq, Gpd2,
Gpr15, Gpr21, Grb10, Grhl2, H2bc15, H2bc4, HIST2H2BF, Hsd17b7, Hspb8, Iars1, Ibsp, Iffo2, Ifit2, Ikzf5, Inpp5k, Ipo9, Ippk, Ist1, Kat5, Kcne2, Kera, KIAA1279, Kitl, Krt17, Krt27,
L2hgdh, Lasp1, Lcat, Lclat1, Leprot, Lhfpl5, Lipm, Lpgat1, Lrrc10b, Lsm12, LTO1, Lypd3, Lyrm7, Mad2l1bp, MAGEA11, Map3k2, Mapk14, Mastl, Micu1, Mipol1, Mos, Morn5, Mpi, Mpzl1, Mrpl3,
Msi2, Mtfr1, Nabp2, Ndufa7, Nek7, Nfu1, Nkd1, Npy, Nsmaf, Nt5c2, Ntaq1, Nxpe2, Or11h6, Or2h2, Or2w1, Or51b4, Or6y1, Or9g4, Osr2, Otud6a, P4ha2, Palld, Parp8, Pcdhb16, Pcdhb7,
Pcdhga2, Pcdhgb5, Pcdhgb7, Pcgf6, Pdcd5, Pdcd6ip, Pdcl, Phex, Pi4k2b, Pja1, Plin2, Plxna2, Polr3c, Ppp4r1, Praf2, Prag1, Prdx2, Prkab1, Prmt1, Psca, Ptch1, Ptpa, Rab2b, Rab5b, Rabif,
Rabl3, Rassf8, Rfc5, Ric8b, Rnase11, Rnase13, RNF113A, Rpl10, Rpl6, Rragb, Samd9l, Scn1b, Sco2, Sec61b, Sertad4, Setd7, Sfrp4, Spp1, Shox2, Slc17a5, Slc35b4, Smg5, Snap23, Snw1, Snx13,
Snx24, Spred2, Spry2, Sumo1, Taf9b, Tafa1, Tagln, Tcf7l2, Tex38, Tfpt, Tmem192, Tmod2, Trappc3, Trim59, Trps1, Ttr, Tulp4, U2af2, Ubr7, Ufsp1, UGT1A4, Uqcc1, Usp10, Usp49, Vasn,
Vcp, Zar1l, Zbtb20, Zcchc24, Zfp41, Zfp536, Zfp551, Zfp637, Zfp770, Zkscan7, ZNF3, ZNF799

Gene set: Map3k1 knockout mouse GSE39240 sample 1998
Study: GSE39240
